Gene list: CPC015 NPC 24H-bithionate sodium-10.0
Species: Homo sapiens
Database: Enrichr library LINCS L1000 Chem Pert
Set type: genes differentially expressed after treatment with a drug or compound
Resource: https://clue.io/

Up-regulated or higher (91):
PPFIBP2, SMC1A, TANC2, CYP51A1, JPT2, MLNR, JUN, CBLL1, GYS1, KANSL1L, SNU13, COL4A6, ARID5A, CPA4, TRIM13, SLC5A6, RBM15B, ERLIN1, TNFRSF11B, HUNK, TCP11L1, COL8A2, PPFIBP1, GZMA, MVB12B,
DNAH9, ADH5, PTK2B, FOXN3, SLC27A3, GTPBP1, CD40, PPIA, NRG1, SRC, CROCC, UBE2C, CYP3A43, GAL3ST1, SYNGR3, COLQ, LMO4, C5, NPM3, ANP32A, PPP6R1, RERE, CCL25, RHO, HDGFL3,
CREB1, ZNF395, FYN, ADAMTS8, SNCA, PLXDC1, STXBP2, PMAIP1, DICER1, GAR1, APBA1, BEX4, MBNL1, DPYSL4, SLC29A1, DCAF10, PRX, DYNC2LI1, CTF1, NPM1, UBQLN2, BRAP, MAIP1, EBNA1BP2, CYP2W1,
GRID2, ARF6, CDHR1, RFX1, MTCL1, CASP6, TALDO1, AOX1, PPARG, RRP8, PPP1R14B, THAP11, ASRGL1, NFX1, PRKAG2, GNG5

Down-regulated or lower (66):
- ADAM20 (ADAM metallopeptidase domain 20)
- ADGRB1 (adhesion G protein-coupled receptor B1)
- AJAP1 (adherens junctions associated protein 1)
- ALDOA (aldolase, fructose-bisphosphate A)
- ARHGAP28 (Rho GTPase activating protein 28)
- ARL1 (ARF like GTPase 1)
- ARSD (arylsulfatase D)
- ATAT1 (alpha tubulin acetyltransferase 1)
- ATP6V1D (ATPase H+ transporting V1 subunit D)
- BAHD1 (bromo adjacent homology domain containing 1)
- BCL6 (BCL6 transcription repressor)
- BCL7A (BAF chromatin remodeling complex subunit BCL7A)
- BLCAP (BLCAP apoptosis inducing factor)
- C6orf62 (chromosome 6 open reading frame 62)
- C8A (complement C8 alpha chain)
- CA12 (carbonic anhydrase 12)
- CALCRL (calcitonin receptor like receptor)
- CALU (calumenin)
- CARS1 (cysteinyl-tRNA synthetase 1)
- CASK (calcium/calmodulin dependent serine protein kinase)
- CCNA1 (cyclin A1)
- CCND3 (cyclin D3)
- CD164 (CD164 molecule)
- CD320 (CD320 molecule)
- CDC42BPA (CDC42 binding protein kinase alpha)
- CHI3L1 (chitinase 3 like 1)
- CHMP6 (charged multivesicular body protein 6)
- CIB2 (calcium and integrin binding family member 2)
- CIRSR (corepressor of RBPJ and splicing regulator)
- CMA1 (chymase 1)
- CNOT4 (CCR4-NOT transcription complex subunit 4)
- DENND3 (DENN domain containing 3)
- DHRS2 (dehydrogenase/reductase 2)
- DHRS9 (dehydrogenase/reductase 9)
- EIF5A2 (eukaryotic translation initiation factor 5A2)
- ELOC (elongin C)
- ERBB2 (erb-b2 receptor tyrosine kinase 2)
- FAM149B1 (family with sequence similarity 149 member B1)
- FBXL12 (F-box and leucine rich repeat protein 12)
- FLJ11292
- FOLH1 (folate hydrolase 1)
- GATA2 (GATA binding protein 2)
- GGTLC2 (gamma-glutamyltransferase light chain 2)
- GINS2 (GINS complex subunit 2)
- GNAS (GNAS complex locus)
- GORASP2 (golgi reassembly stacking protein 2)
- GPATCH2 (G-patch domain containing 2)
- GPX7 (glutathione peroxidase 7)
- GUCY1A2 (guanylate cyclase 1 soluble subunit alpha 2)
- HNRNPH2 (heterogeneous nuclear ribonucleoprotein H2)
- HSPG2 (heparan sulfate proteoglycan 2)
- IKBKE (inhibitor of nuclear factor kappa B kinase subunit epsilon)
- ITFG2 (integrin alpha FG-GAP repeat containing 2)
- KHDC4 (KH domain containing 4, pre-mRNA splicing factor)
- KIFBP (kinesin family binding protein)
- MACF1 (microtubule actin crosslinking factor 1)
- OXCT1 (3-oxoacid CoA-transferase 1)
- RAB27A (RAB27A, member RAS oncogene family)
- RAB31 (RAB31, member RAS oncogene family)
- RETREG2 (reticulophagy regulator family member 2)
- SACK1E (scaffolding CK1 anchoring protein E)
- SBSPON (somatomedin B and thrombospondin type 1 domain containing)
- SCAND1 (SCAN domain containing 1)
- STAT5B (signal transducer and activator of transcription 5B)
- TJP1 (tight junction protein 1)
- UTP14A (UTP14A small subunit processome component)
